Set: CPC014 A375 6H-r3904-10.0
Species: Homo sapiens
Database: Enrichr library LINCS L1000 Chem Pert
Set type: genes differentially expressed after treatment with a drug or compound
Resource: https://clue.io/

Up-regulated or higher (34):
ACKR4, ADH5, ANGPT2, ARFGAP1, ATAD2, ATP2B1, B9D2, CAPRIN1, CD80, CIZ1, CLCA1, CLTA, CLTB, CRYGB, CRYGC, DCUN1D4, DENND1C, DNPH1, EGOT, EHBP1, ELOVL6, GAR1, GFPT1, HLF, HOXA2,
KAT8, KNOP1, MAPKBP1, NAV2, PPFIBP2, PPIL2, PTPRF, SHB, YRDC

Down-regulated or lower (41):
- ADAMTS8 (ADAM metallopeptidase with thrombospondin type 1 motif 8)
- ALDH3B1 (aldehyde dehydrogenase 3 family member B1)
- ALX3 (ALX homeobox 3)
- AOX1 (aldehyde oxidase 1)
- ARL3 (ARF like GTPase 3)
- ATP6V0E1 (ATPase H+ transporting V0 subunit e1)
- BRD3OS (BRD3 opposite strand)
- C2 (complement C2)
- CCL5 (C-C motif chemokine ligand 5)
- CCNB1 (cyclin B1)
- CHMP1B (charged multivesicular body protein 1B)
- CNPY2 (canopy FGF signaling regulator 2)
- DICER1 (dicer 1, ribonuclease III)
- DLEC1 (DLEC1 cilia and flagella associated protein)
- EED (embryonic ectoderm development)
- EIF2B3 (eukaryotic translation initiation factor 2B subunit gamma)
- EPHB1 (EPH receptor B1)
- ERVMER34-1 (endogenous retrovirus group MER34 member 1, envelope)
- FKBP14 (FKBP prolyl isomerase 14)
- FKBP1A (FKBP prolyl isomerase 1A)
- GNS (glucosamine (N-acetyl)-6-sulfatase)
- GOLGB1 (golgin B1)
- GP2 (glycoprotein 2)
- GRB10 (growth factor receptor bound protein 10)
- GYG2 (glycogenin 2)
- H3C8 (H3 clustered histone 8)
- HADHB (hydroxyacyl-CoA dehydrogenase trifunctional multienzyme complex subunit beta)
- HLA-DOA (major histocompatibility complex, class II, DO alpha)
- HSPH1 (heat shock protein family H (Hsp110) member 1)
- HTR5A (5-hydroxytryptamine receptor 5A)
- IGF2R (insulin like growth factor 2 receptor)
- IGFALS (insulin like growth factor binding protein acid labile subunit)
- ILK (integrin linked kinase)
- JPT2 (Jupiter microtubule associated homolog 2)
- MAU2 (MAU2 sister chromatid cohesion factor)
- NTRK2 (neurotrophic receptor tyrosine kinase 2)
- PHGDH (phosphoglycerate dehydrogenase)
- PMAIP1 (phorbol-12-myristate-13-acetate-induced protein 1)
- SLC27A3 (solute carrier family 27 member 3)
- TOX4 (TOX high mobility group box family member 4)
- ZNF586 (zinc finger protein 586)
